MOMELOTINIB
Homo sapiens, PTMsigDB

Category: PERT-P100-DIA

Proteins with sites that go down (7):
- IQGAP3 (IQ motif containing GTPase activating protein 3): S1424 down
- KIAA0930 (KIAA0930): S304 down
- KIF4A (kinesin family member 4A): S801 down
- MAP4 (microtubule associated protein 4): S1073 down
- RPS6KA1 (ribosomal protein S6 kinase A1): S221 down
- SH3KBP1 (SH3 domain containing kinase binding protein 1): S230 down
- SYNRG (synergin gamma): S1075 down
